Organism: Homo sapiens
Source: Harmonizome dataset Tahoe Therapeutics Tahoe 100M Perturbation Atlas
Set type: drug perturbation
Association: gene-drug perturbation associations by differential expression of gene following drug perturbation
Measurement: gene expression by RNA-seq

Increased expression (100):
FAM13A, NDRG1, ELL2, HSP90AB1, ERRFI1, FN1, P4HA1, TRIO, SERPINE1, SLC2A3, ADM, EEF2, BHLHE40, FNDC3B, RNMT, SPAG9, PABPC1, RBPJ, GOLGA4, NAMPT, ZNF292, RNF24, UBA6, HSPA5, WDR45B,
NGLY1, VEGFA, HELZ, ERO1A, FTH1, DDIT4, USP3, FOSB, UBR5, HILPDA, HOOK2, KHDRBS3, RLF, HSP90B1, MIMS1, RUNX1, NUP58, MYH9, STC1, HIVEP2, GBE1, KDM3A, JUN, KMT2E, OGA,
SEC24A, GNPDA1, RNF145, RND3, SLC6A6, PLOD2, ARRDC3, SHB, JARID2, SMAD3, DTNA, CXCL8, ATP13A3, SPTBN1, PPP1R15A, RASA3, UGCG, EGLN1, CD109, INSIG2, MYO1B, NPM1, ESYT2, SETD5, FLNB,
PDE10A, FOS, SUCO, PPARD, LCORL, FOXO3, DOT1L, ENTPD7, BTAF1, MARCHF6, HERC3, TAC4, BNIP3L, SRP54, SFTPA2, TNS1, AMPD3, SLC2A1, PFKFB3, PLEC, ABL2, GPRC5A, TFRC, IRS2, MCL1

Decreased expression (100):
VIM, TMSB10, HMGA2, EXT1, DCBLD2, CD44, NAV1, ACTG1, NALF1, IGF2, COL5A1, VCL, GLIS3, MYO10, CDH13, RAI14, ASPH, CALM1, KCNMA1, RFX8, HSP90AA1, ENO1, ZBTB20, CLMP, COL1A1,
AHNAK, BICD1, PITPNC1, TUBB6, TPT1, MYL12A, EGFR, PRSS23, DST, LAMB3, RAD51B, GNB1, LPP, FMN1, TANC2, SMYD3, ITGA3, CAVIN1, FRMD4A, EGR1, ARHGAP22, DIAPH2, ITPR2, CAPN2, UACA,
CLIC4, ANKRD12, CCDC91, ATXN1, PRKCA, RRBP1, IMMP2L, KIAA1549L, ASPM, TPI1, INHBA, MBD5, KCNQ5, SLC16A3, BPTF, RPL35A, ATRX, S100A10, TENM2, CEP112, ACTN4, ARPC2, TPM4, ZBTB38, NUCKS1,
ERC1, IL1RAPL1, AGAP1, COL6A3, RASSF8, ERGIC1, CUX1, SMURF2, EHBP1, MAML3, TAS2R14, VASP, OSMR, VPS13B, PLEKHA5, CDK6, SIPA1L1, MYO9A, BRIP1, TPM1, WWOX, ETV6, ANTXR1, CHD9, ATG7

Set: Tirabrutinib (hydrochloride)_HOP62
Tirabrutinib (hydrochloride) perturbation in HOP62 cell line (Tahoe Therapeutics)
